LJP007 HCC515 24H-WZ-4002-3.33
Homo sapiens, Enrichr library LINCS L1000 Chem Pert

Set type: genes differentially expressed after treatment with a drug or compound
Resource: https://clue.io/

Up-regulated or higher (59):
TUSC3, PIK3R1, AKR1C2, H1-0, EGFL6, LCN2, AHNAK, HMOX1, CETN2, CARMIL1, PDZK1, NUPR1, PLXNB1, AKR1B10, AKR1C3, RARRES1, LAPTM5, DAPK1, SERPINA1, BAD, MAGED1, CTSD, ARMCX6, ASNS, PDZK1IP1,
SPINT2, S100P, ASS1, NPIPA1, CDH6, ARL6IP5, DEFB1, MME, SULT1A1, CYP1B1, GPX3, TACSTD2, TSC22D3, SREBF1, BICC1, PBXIP1, MAOB, KRT23, NEAT1, UGDH, CHST15, AKR1C1, IL17RB, COL6A3, CDH1,
SCNN1A, DAB2, SERPINB9, FXYD2, MTSS1, SCD, ZNF274, MORC4, NPIPB3

Down-regulated or lower (48):
- ACAT2 (acetyl-CoA acetyltransferase 2)
- ALDH1A2 (aldehyde dehydrogenase 1 family member A2)
- ALDH1A3 (aldehyde dehydrogenase 1 family member A3)
- CCL2 (C-C motif chemokine ligand 2)
- CD83 (CD83 molecule)
- CDC42 (cell division cycle 42)
- CEACAM6 (CEA cell adhesion molecule 6)
- CXCL8 (C-X-C motif chemokine ligand 8)
- DKK3 (dickkopf Wnt signaling pathway inhibitor 3)
- DUSP5 (dual specificity phosphatase 5)
- DUSP6 (dual specificity phosphatase 6)
- EZH2 (enhancer of zeste 2 polycomb repressive complex 2 subunit)
- FABP5 (fatty acid binding protein 5)
- FABP7 (fatty acid binding protein 7)
- FEZ1 (fasciculation and elongation protein zeta 1)
- FOSL1 (FOS like 1, AP-1 transcription factor subunit)
- FXYD6 (FXYD domain containing ion transport regulator 6)
- GALNT7 (polypeptide N-acetylgalactosaminyltransferase 7)
- GCH1 (GTP cyclohydrolase 1)
- HOPX (HOP homeobox)
- IER3 (immediate early response 3)
- IL13RA2 (interleukin 13 receptor subunit alpha 2)
- LDHB (lactate dehydrogenase B)
- MGLL (monoglyceride lipase)
- NETO2 (neuropilin and tolloid like 2)
- PDGFRA (platelet derived growth factor receptor alpha)
- PDLIM1 (PDZ and LIM domain 1)
- PHLDA2 (pleckstrin homology like domain family A member 2)
- PLAUR (plasminogen activator, urokinase receptor)
- PNP (purine nucleoside phosphorylase)
- PODXL (podocalyxin like)
- PRKAR2B (protein kinase cAMP-dependent type II regulatory subunit beta)
- PTMA (prothymosin alpha)
- PTPRZ1 (protein tyrosine phosphatase receptor type Z1)
- RBP1 (retinol binding protein 1)
- RRM2 (ribonucleotide reductase regulatory subunit M2)
- SFRP1 (secreted frizzled related protein 1)
- SLC43A3 (solute carrier family 43 member 3)
- SPRED2 (sprouty related EVH1 domain containing 2)
- SPRY2 (sprouty RTK signaling antagonist 2)
- SPRY4 (sprouty RTK signaling antagonist 4)
- SUZ12 (SUZ12 polycomb repressive complex 2 subunit)
- TCF4 (transcription factor 4)
- TFAP2C (transcription factor AP-2 gamma)
- TSPAN8 (tetraspanin 8)
- TYMS (thymidylate synthetase)
- UBE2S (ubiquitin conjugating enzyme E2 S)
- YKT6 (YKT6 vesicular SNARE protein)
